ZNF676
Homo sapiens, CM4AI KOLF21J CRISPRi Gene Perturbation Atlas, Harmonizome

Up-regulated genes (239):
AANAT, ACADM, ACOT1, ACOT12, ACTC1, AJM1, AKTIP, AMY2A, ANKK1, ANKRD62, APLNR, APOA5, APOL4, APOL6, ATP1B1, ATP6V0D2, ATP6V1B1, BCL2L1, BOLA2, BTNL8, C6orf163, CA6, CARD18, CCDC142, CCDC154,
CCDC195, CCDC93, CCL23, CCL5, CCR7, CD14, CFAP410, CHRM1, CIDEC, CMTM4, CNR2, COQ10B, COX8C, COXFA4L2, CPSF4L, CRYGN, CSAG2, CXCL13, CXCR6, CYP24A1, DDX3X, DGCR2, DHH, DKK2, DLX2,
DNASE1L2, DOCK4, DOK2, DRC7, DSG3, DYNC1LI2, EHF, ENPP6, EPHA5, ERVW-1, ESCO1, FABP12, FAM131C, FAM209B, FCER1A, FCN3, FGF7, FHOD1, FMO2, FOXD4, FRMPD2, FYB2, GAB1, GABRA4, GAGE10,
GALNTL5, GALP, GATA6, GBA3, GCNT3, GEMIN7, GGNBP2, GHRH, GNAT3, GOLGA8T, GPC6, GPER1, GPT, GRAP, GUCY2D, H1-8, H2BC1, HLA-DQA1, HMGCLL1, HP, HS3ST6, IL1RAP, IMPG2, ISX, ITGA9,
KIAA0825, KIAA1191, KIF12, KPNA6, KRT222, KY, LAMB3, LAMP5, LCN2, LEFTY2, LIMK2, LIMS3, LIPH, LOC112694756, LRFN3, LRRC34, LRRC46, LRRN3, LTAP1, LTF, MAD2L1BP, MAMLD1, MAP3K7CL, MATR3, MBNL2,
MCHR1, MEI1, MTLN, MUC5B, MYADML2, MYCT1, MYH2, MYOC, MYOT, NANOGP8, NAP1L1, NAP1L2, NAPSA, NOTO, NTN5, NUTM2F, OPN4, OR1B1, OR5A1, OTOF, OTP, PASD1, PCDHGA4, PCDHGB1, PDYN,
PHOX2A, PLAG1, PNMA8B, POF1B, POU2AF1, PPEF2, PRDM7, PROP1, PRSS22, PRSS54, PSG9, PSORS1C1, RAB3D, RAD18, RBM43, REG4, RGPD3, RHAG, RNF183, ROPN1B, RPEL1, RPL7A, RPS20, RPS3A, RSPH4A,
S100G, SBF2, SCGB3A1, SCNN1B, SELENOS, SERPINA11, SETSIP, SGSM3, SH2D6, SHE, SLC25A22, SLC2A2, SLC30A2, SLC36A3, SLC47A2, SLC52A1, SLC5A1, SLC6A13, SLC7A9, SMIM23, SMIM31, SP5, SPATA1, SPATA22, SPATS1,
SPEGNB, SPNS1, SPSB1, TAF4B, TAF7L, TBX10, TBX22, TCAF2, TCP11, TDRD6, TEKTL1, TEX35, TEX38, TEX48, TFAP2C, TGM6, THRB, TMEM176B, TMPRSS11D, TMTC4, TNFSF10, TNFSF15, TNS4, TOMM20, TPH1,
TRIP6, TSSK4, TTBK1, TTC9B, TYMP, UBE2U, UBE4B, USP37, VHLL, VSIG8, WFDC13, WIF1, XKR3, ZNF556
